Set: CDKL1
Species: Homo sapiens
Database: Harmonizome dataset LINCS L1000 CMAP CRISPR Knockout Consensus Signatures
Description: cyclin-dependent kinase-like 1 (CDC2-related kinase). This gene product is a member of a large family of CDC2-related serine/threonine protein kinases. It accumulates primarily in the nucleus. Two transcript variants encoding different isoforms have been found for this gene. [provided by RefSeq, Aug 2013] (NCBI Entrez Gene Database, 8814)
Link: https://ncbi.nlm.nih.gov/gene/8814
Set type: gene perturbation
Association: gene-gene associations by differential expression of gene A following perturbation of gene B
Measurement: gene expression by L1000 assay

Increased expression (250):
LTF PCNA TFF1 CXCL8 CRYAB S100A9 S100A7 ADIRF S100P TCN1 S100A8 LCN2 CD36 SOX9 KRT14 KLK10 SLC4A4 IFI6 BIRC3 AKAP12 CKS2 TUBB2A CRIP1 CDKN1A KLK6
SCGB2A2 CXCL1 KRT15 GPM6B PITX3 RARRES1 CYBA CSTA TFF3 MLF1 TFPI2 ADAMTS1 GNG11 PYCARD GJA1 SERPINB6 HSPB1 RCAN1 EVI2A PDZK1IP1 TSPO SRGN CA2 SLC1A1 HSPB8
FABP4 SCGB2A1 NEU1 BHLHE41 HSPA1A CFD S100A14 GPX1 TSPAN8 MYLIP IFI44L KLK11 MAL STEAP1 MMD CD52 PADI2 GMDS CD69 SELE PI3 BAMBI LXN AOC1 SERPINB1
COBL CXCL3 NNMT PSMB9 CSRP2 GRB7 MMP3 IFIT1 CXCL2 PCK1 PDLIM4 CLEC11A BBOX1 PROM1 GREM1 AREG EEF1A2 SYNM MGAM TEX10 ISG20 PDE4B REG1A SLC44A4 OLFM4
MAFF TNFAIP3 GLRX NTRK2 VCAM1 HMGA1 PDZK1 IRF7 SLC12A2 IFI27 TPM2 MCUR1 SERPINB5 GOLT1B MAP4K4 MYO6 CXCL5 COX7A1 PSMB8 PLAAT3 TIMP4 UROD MME ABHD5 KLK7
PMP22 VDAC1 EGR3 FHL1 FA2H LGALS1 TSPAN1 SST FAR2 DDX11 IFRD1 NMRK1 CXCL12 PHLDA2 PDK4 TM4SF1 SLIRP SEMA6A PPP1R15A MAP1LC3B AK1 STOM APOLD1 RRAGD ICAM2
TXN PTGES PRUNE2 HMOX1 EGR1 MCAM MDK TYMS PMP2 IFI44 KLK5 S100A10 VPREB1 TENT5C SELENOW ETHE1 MT1X DRC9 CST7 ZKSCAN1 BBLN CAPN3 HBEGF TAP1 DIPK1A
LYPD3 SLC2A3 ATP1A2 SERPINE2 QKI MX1 GALC S100A12 ALOX5AP JPT1 ISG15 FXYD3 HTATIP2 PRSS3 IFIT3 CEACAM1 ZEB2 MRPS16 GMPR YBX3 CCP110 ETFB OSBPL1A SAMSN1 SLC22A4
THBS4 TUBA4A MICA KLF4 DOK5 AGTR1 TRIM16 CMC2 CRAT KRT20 SF3B5 LGALS4 CAMK2N1 ARHGAP6 PRAME TNFAIP6 KRT23 RFK FGF13 DEFB1 MPC1 MEF2C BIN1 IER5 ADAMTS5
CD9 BCAS1 PLK2 CX3CL1 ADIPOQ PLGRKT VNN1 VAMP8 RGS1 STC1 ABCA8 PUF60 TMC5 BUD31 CD58 UPP1 NT5E PSMB7 HERC6 SLURP1 CGRRF1 HMG20B TNNT1 NANS AGR2

Decreased expression (250):
CADM1, GNAS, SOX11, SCGB1A1, COL4A5, TNS3, NBPF10, SELENOP, TIMP3, WT1, SIRT3, SFTPC, DNAJA3, LMO3, RERE, PWP1, SFTPB, HNRNPA3, FZD6, FRY, FGG, NCAM1, SEMA3C, XIC, ANKRD10,
C4BPA, WWC3, TDO2, CBS, ALCAM, IRS1, TGFBI, MCOLN1, SLC38A1, EFR3A, SEC62, SPRED2, RXRA, PAFAH1B1, SFTPD, BCAT2, EIF4G1, SORL1, NKX2-1, CES1, PDGFC, SEC14L1, APLP2, NFIC, NUCKS1,
ALDH2, C2CD5, CELF1, NIT1, TBC1D9B, ARHGAP5, TIMM9, MPZL2, EIF5B, GLS, HPGD, FAM120A, ATAD2, PNPLA6, DENND2B, LRRFIP1, LAPTM4B, MAN2A1, BLTP2, SLIT2, PLD3, NPTN, HMBOX1, ELN, CMAHP,
SMARCA1, KIF11, PTGS2, MCTP2, KANK2, NPTX2, PBX3, ADGRF5, COL4A6, FXYD6, MMP2, MYH10, SFTPA2, AMIGO2, AKAP11, LBH, MEIS1, HSD17B6, CPVL, MAGEA3, ROCK1, FAM3C, CELSR1, SLC35E2B, NPC1,
CDC42EP3, GANAB, SYBU, ADGRE1, ADARB1, DAPK1, TLK1, TENT4A, BRD4, PDZD2, SCG5, ALDH1A2, DPYSL3, PELI1, PDLIM7, CREB1, ZBED5, LTA4H, KCNK3, MICAL2, CDCA4, HPN, RNPS1, REC8, ACD,
STEAP3, ALB, CREB3L2, ITPR1, PRKAR1A, KLHL23, MBL2, POLE2, SEPTIN6, NBEA, DENND1B, OSBPL10, CRMP1, BUB1B, RMND5A, RAD54B, VPS72, BGN, SRPRA, FCHSD2, GCH1, PPP1R12A, NYNRIN, PCSK1, C1orf56,
USP32P2, NCOA2, ASCL1, CYP2B6, IL1RAP, SMYD3, NUDT11, ASPN, CBX5, CACNA2D2, SH3BGRL, CPE, VWA8, MAGEA12, DST, HYOU1, ADGRL2, TGM2, C7, ZDHHC17, NUCB1, FSD1, MCCC2, LPP, TBC1D31,
KLF7, AKR1C2, ST6GAL1, PPIG, BPIFA1, ABHD3, RAC1, CIT, ADORA2B, SETD1B, NDNF, MICU2, LGALS3BP, PCDH7, EPHB2, SRP9, IPO9, UXT, TMEM259, RFC3, PLXNA1, HUWE1, MYL9, BBS1, RIC8A,
ARID4A, HYAL1, FGF14, CD4, PON3, ITM2B, AIM2, SLC29A1, CYP2A6, HPD, SMC3, SYN1, ARHGAP44, FBXO21, HLA-DOB, SGSM2, GNMT, FGA, FCN3, NR3C1, KIF18B, SNX7, MYCN, ALDH3A2, STAU2,
USP6NL, CPB2, MTA1, PLXNA2, TMCC1, ESD, CUX2, GPC3, KCNS3, DPYD, PIAS3, PGC, HS2ST1, TBL1X, TSPAN7, KIF14, CCN2, RAD23B, PXDN, OBSL1, SERPINA6, FMO3, CHIT1, PCP4, THOC2
